Organism: Homo sapiens
Source: Harmonizome dataset Tahoe Therapeutics Tahoe 100M Perturbation Atlas
Set type: drug perturbation
Association: gene-drug perturbation associations by differential expression of gene following drug perturbation
Measurement: gene expression by RNA-seq

Increased expression (100):
- TM4SF1 (transmembrane 4 L six family member 1)
- TXNRD1 (thioredoxin reductase 1)
- ERRFI1 (ERBB receptor feedback inhibitor 1)
- SCD (stearoyl-CoA desaturase)
- SLC4A7 (solute carrier family 4 member 7)
- VIM (vimentin)
- GPRC5A (G protein-coupled receptor class C group 5 member A)
- RAI1 (retinoic acid induced 1)
- CENPF (centromere protein F)
- ARHGAP5 (Rho GTPase activating protein 5)
- SLC38A2 (solute carrier family 38 member 2)
- EZR (ezrin)
- RTN4 (reticulon 4)
- ITGB1 (integrin subunit beta 1)
- FTH1 (ferritin heavy chain 1)
- MKI67 (marker of proliferation Ki-67)
- JUN (Jun proto-oncogene, AP-1 transcription factor subunit)
- TMEM41B (transmembrane protein 41B)
- TRIP12 (thyroid hormone receptor interactor 12)
- PABPC1 (poly(A) binding protein cytoplasmic 1)
- IGF2BP3 (insulin like growth factor 2 mRNA binding protein 3)
- FMNL2 (formin like 2)
- USP34 (ubiquitin specific peptidase 34)
- TOP2A (DNA topoisomerase II alpha)
- NPM1 (nucleophosmin 1)
- CSNK1A1 (casein kinase 1 alpha 1)
- ZEB1 (zinc finger E-box binding homeobox 1)
- ZFP36L1 (ZFP36 like 1 zinc finger CCCH-type)
- JMJD1C (jumonji domain containing 1C)
- CAPRIN2 (caprin family member 2)
- BIRC2 (baculoviral IAP repeat containing 2)
- RABGEF1 (RAB guanine nucleotide exchange factor 1)
- TFPI (tissue factor pathway inhibitor)
- FLNB (filamin B)
- SPAG9 (sperm associated antigen 9)
- EIF3A (eukaryotic translation initiation factor 3 subunit A)
- CAPN2 (calpain 2)
- SRRM2 (serine/arginine repetitive matrix 2)
- EIF4H (eukaryotic translation initiation factor 4H)
- PGK1 (phosphoglycerate kinase 1)
- SLC20A1 (solute carrier family 20 member 1)
- PTP4A2 (protein tyrosine phosphatase 4A2)
- BCAR3 (BCAR3 adaptor protein, NSP family member)
- MT1X (metallothionein 1X)
- UAP1 (UDP-N-acetylglucosamine pyrophosphorylase 1)
- PSD3 (pleckstrin and Sec7 domain containing 3)
- EGR1 (early growth response 1)
- KPNA4 (karyopherin subunit alpha 4)
- HSPA8 (heat shock protein family A (Hsp70) member 8)
- HSP90AB1 (heat shock protein 90 alpha family class B member 1)
- WWTR1 (WW domain containing transcription regulator 1)
- NAMPT (nicotinamide phosphoribosyltransferase)
- MACF1 (microtubule actin crosslinking factor 1)
- SMC4 (structural maintenance of chromosomes 4)
- RAB7A (RAB7A, member RAS oncogene family)
- CKAP5 (cytoskeleton associated protein 5)
- UPP1 (uridine phosphorylase 1)
- EEF2 (eukaryotic translation elongation factor 2)
- HSPA9 (heat shock protein family A (Hsp70) member 9)
- VMP1 (vacuole membrane protein 1)
- FNIP1 (folliculin interacting protein 1)
- RBM25 (RNA binding motif protein 25)
- RB1CC1 (RB1 inducible coiled-coil 1)
- PTPN12 (protein tyrosine phosphatase non-receptor type 12)
- ITPR3 (inositol 1,4,5-trisphosphate receptor type 3)
- HPCAL1 (hippocalcin like 1)
- PRRC2C (proline rich coiled-coil 2C)
- ARL6IP1 (ARL6 interacting reticulophagy regulator 1)
- GARS1 (glycyl-tRNA synthetase 1)
- IL1RAPL1 (interleukin 1 receptor accessory protein like 1)
- ATP2B4 (ATPase plasma membrane Ca2+ transporting 4)
- DDX5 (DEAD-box helicase 5)
- SPRY4 (sprouty RTK signaling antagonist 4)
- ZMYND8 (zinc finger MYND-type containing 8)
- SPRED2 (sprouty related EVH1 domain containing 2)
- MIS18BP1 (MIS18 binding protein 1)
- PYGL (glycogen phosphorylase L)
- CLTC (clathrin heavy chain)
- MYH9 (myosin heavy chain 9)
- HNRNPH1 (heterogeneous nuclear ribonucleoprotein H1)
- PPIA (peptidylprolyl isomerase A)
- KLF6 (KLF transcription factor 6)
- EREG (epiregulin)
- YBX3 (Y-box binding protein 3)
- CALM2 (calmodulin 2)
- CKAP2 (cytoskeleton associated protein 2)
- ANLN (anillin, actin binding protein)
- NUP58 (nucleoporin 58)
- TPX2 (TPX2 microtubule nucleation factor)
- UBR4 (ubiquitin protein ligase E3 component n-recognin 4)
- CEP170 (centrosomal protein 170)
- APP (amyloid beta precursor protein)
- PLK2 (polo like kinase 2)
- PPP2R2A (protein phosphatase 2 regulatory subunit Balpha)
- CSDE1 (cold shock domain containing E1)
- CDK19 (cyclin dependent kinase 19)
- DYNC1H1 (dynein cytoplasmic 1 heavy chain 1)
- KIF14 (kinesin family member 14)
- RASSF8 (Ras association domain family member 8)
- TRA2B (transformer 2 beta homolog)

Decreased expression (100):
GAPDH, HSP90B1, CADM2, DST, TXNIP, SEMA3C, CALR, TP63, RPLP1, PKM, ZDHHC14, WSB1, TMSB10, DPYD, P4HB, CFAP299, GOLGA4, FTL, RPS19, HILPDA, SERPINA3, GNPDA1, RPL23, TIMP2, POTEF,
EGFR, PARP14, ENO2, MT1E, IFITM1, PTMA, RPL31, P4HA1, EPHA4, AKAP9, TNS3, IFI6, EIF2AK2, RPS8, RPS12, TTC3, RPS6, DDX60L, HSPA5, PDIA3, FNDC3B, RPL28, WARS1, RPS25, COL5A2,
LDHA, RPS24, RPS29, MBD5, MYOF, RPL27A, ERO1A, RPL37, PRELID2, ASTN2, RPL37A, RPS16, UBR2, CUX1, RPS27, SRP54, NDRG1, KDM2A, RPS17, ZMIZ2, PDIA6, RPL39, LPP, PLIN2, RPL11,
AEBP2, INPP4B, NPAS2, RPS10, NFAT5, TNFAIP2, B2M, SMCHD1, ZC3HAV1, SOD2, PTPRJ, HSPG2, RPL35, KTN1, HLA-A, TNRC6B, DDX60, SEC22A, TNFRSF6B, TRIM56, DNAH14, RPS28, PHC3, FTO, RPL38

Gene set: Entrectinib_MIA PaCa-2
Entrectinib perturbation in MIA PaCa-2 cell line (Tahoe Therapeutics)
